# BRD-K18554416

Organism: Homo sapiens
Source: Harmonizome dataset LINCS L1000 CMAP Chemical Perturbation Consensus Signatures
Set type: small molecule perturbation
Association: gene-small molecule associations by differential expression of gene following small molecule perturbation
Measurement: gene expression by L1000 assay

Increased expression (42):
ETV1, MAS1, PRPH2, TFAP2C, PLAU, SLC22A4, MAMLD1, MTERF4, NFX1, IL12RB2, ALDH7A1, KDELR2, RIMBP2, ADAM10, ERCC4, ACOX2, SOAT2, LRRC41, ECHDC3, UQCRH, NECAB2, RPL27, GPX7, NALF1, NR1D2,
EDAR, ZSWIM1, HTR1F, LHX6, ADCY9, MUC16, IDI2-AS1, STX1A, CHM, FAM86C1P, DDN, BAG1, SHROOM2, PTCD2, CREB3, ZNF710, CDC42EP2

Decreased expression (47):
SYNGR3, TBP, CYBB, HCLS1, AKAP4, CYP4F11, PDGFD, SCN9A, HOXD13, KRT20, TMC7, PIWIL1, QTMAN, SEPTIN4, MYF5, TLR4, ZNF484, RBM34, POU4F1, NUP85, BMP7, MSTN, C1QA, PNKP, SYCP1,
RAB40A, DIXDC1, CALCB, TEX11, SLC44A1, NGFR, P2RY1, NRCAM, AKR1B10, ATP4A, PIAS2, NEK1, CANT1, UTP18, LPAR4, RNF128, RAP1GDS1, ADAM3A, PGK2, KNL1, SLC26A3, ADIPOR2
